A549 PFI-1 100NM 72H
Homo sapiens, Enrichr library Sciplex Drug Perturbation Signatures 2025

Set type: genes differentially expressed after treatment with a drug or compound
Resource: https://jaspar.elixir.no/

Up-regulated or higher (500):
GAB2, TMEM65, CSGALNACT1, RAB7A, TGOLN2, UACA, CHKA, NR4A3, KLF3, ZBTB1, PTPN21, KLHL15, TMOD3, USP54, B4GALT4, ARHGAP32, DIP2B, IGFBP4, RRBP1, PTEN, CCNL1, HBP1, STAT1, RNF10, PCDH9,
MAP4, CEMIP2, COG7, TCP11L1, FAM177A1, RAB1A, CYTH1, RPSA, YIPF4, SLC23A1, ITFG1, RAB11FIP1, RUSC2, RARRES1, FOSB, ANK3, PPM1B, CDK12, PCMTD1, WASL, NCOA6, NRAS, NSD3, UTY, UGGT2,
PTGR1, FAM234A, SMIM14, FER, PAIP2, AKAP9, RPL15, HNRNPR, CDON, TSC22D2, ATP2A2, FBXL20, LOC102724023, CFH, PTPRF, RNASE1, WRN, PLCB1, PABPC1, MAP3K13, SYAP1, ZNF644, IGBP1, TES, ETF1,
RABGAP1, ARHGEF28, IGSF1, EXT1, PDK4, LTBP1, CTTN, THSD7A, DIS3, PDLIM5, ATOSA, RAB8B, SOD2, TRA2A, UBAC2, ADAM9, PIGU, TPM4, BICC1, GLG1, USP9Y, STAU2, COQ10B, MMAB, CYP24A1,
LMCD1, MARCHF6, PER2, COL4A4, HNRNPL, CHD9, ACOT9, DAND5, RPS20, PIP5K1A, ZZEF1, USO1, SOS1, NCOA5, TUT4, GAREM1, BNIP3L, NEK9, PAPPA, SMOX, CCNT2, CCNYL1, IL18, TRIP4, RPL28,
GDF15, KRIT1, CXADR, YAP1, SNRNP200, ATXN1, ERCC1, MUC5B, PDS5A, ZBTB11, EGR1, OAT, AGFG1, NRP1, RBM39, NCOA3, AKR1C2, MRTFA, MDM2, METTL16, USP53, RICTOR, UBR2, RALGAPA1, HOMER2,
TP53BP1, BTRC, ARSD, PLPP3, KLF5, RB1CC1, CNTNAP3B, BAZ2A, WAC, RNF217, CD55, VPS45, RBPJ, ZNF518A, TFPI, TTC39C, MRTFB, CAMK1D, INTS2, CHGB, CEP95, LUC7L3, ERRFI1, SPAG7, TMCO1,
PRKCSH, OTUD7B, REEP5, SMIM31, ECE1, EVI5, TSPAN14, ZNF609, FRYL, DNAJC1, SMOC1, AVPI1, MORF4L1, CTDSPL, ARF4, PPIA, JAK1, UTRN, XBP1, HKDC1, PHF21A, COG5, MITF, KYNU, IP6K2,
JUP, HDAC8, ARID1B, GLIS3, MICU1, ARHGAP9, VPS53, MBTD1, LRP1B, NF1, MSI2, DENND4A, MAN1A2, YWHAZ, ALPK2, CLIP1, SPPL2A, FOXP1, SCAF11, NR5A2, SLC38A2, ASH1L, TLN1, HSPA5, TTC3,
SMC6, FCGBP, SUMO2, PHACTR2, FNBP4, FAM168B, GPRC5A, PSME4, STX5, APP, DSTYK, PLCB4, PAQR5, NOP53, P3H2, VPS35L, EHBP1, MCPH1, GLB1, CREB3L2, SERPINE1, EEF2K, USP34, MEGF8, CHD8,
RPS6, CST3, PON2, PHKB, MICU2, AVL9, TMEM41B, THRB, RPS16, LTBR, SH3PXD2A, TANC2, ZNF33B, PICALM, SLC7A11, GPCPD1, AGO2, ZBTB20, STYXL1, SYT17, TNRC6A, DOCK5, FOSL2, RAI14, MAP3K3,
TBC1D15, DDX17, NOVA1, ZNF254, GOLGB1, BTBD10, UNK, FGA, GULP1, TMEM165, MICAL3, EXOC6B, RBMS2, DNAAF9, WDR26, NR4A1, ATXN3, RCN1, MEF2D, SLC7A5, ZFYVE9, DUSP5, SEC31A, CAPN2, PGRMC2,
ITGB1, UBE2G2, KIAA0319, ARPC2, CWC25, DSCAML1, NBEAL1, MAML3, SMG5, MTCH2, NUMB, TMEM156, YBX3, SSH2, ENOX2, PIBF1, AGO3, CADM2, LSM14A, CDIN1, UVRAG, SLC35D2, TMEM131, FOXN3, RACK1,
BMPR2, CUL3, FBXW7, AGR2, NLN, FBXO33, EHD2, NR1D2, EIF4G3, PAFAH1B1, FGB, TM4SF1, RPL8, DNAH14, OGDH, SNX4, RNF11, CRIM1, ANKRD44, NR4A2, PCLO, RPS3, TMEM260, AMIGO2, CEACAM6,
TXNRD1, RNF38, IGF1R, ZNF148, FOSL1, SPATA6L, PFKFB3, KDM6A, AFF4, HSPG2, ATIC, ST8SIA4, TBC1D8, MUC5AC, CST1, VCAN, CP, NFAT5, IFT88, SYTL2, PDE4B, GOSR1, RIOK3, RNF19A, CLIP2,
ICE1, PCED1B, MYO9A, DAPK1, CDR2, FGD6, EPS8, AGPS, ELL2, LITAF, PROSER2, DDIT3, ANTXR1, ANKH, MYADM, RIPK2, ACTR2, TNFRSF10B, PDIA3, WSB1, ARHGAP18, CNNM2, RBM23, SFXN1, UBE2D3,
APPBP2, TRIO, ARIH1, BFAR, ALDH3A2, NOSTRIN, KIFC3, AKAP12, MYOF, SRPK2, SBF2, MLLT3, ATP1B3, PAPSS2, PIGB, DYM, VASP, MYO1D, FBXW11, ABCC4, FANCL, LPGAT1, LIPH, PI4KA, ADGRG6,
ALCAM, SAR1A, CACNA1D, NTS, GATAD2B, KLHL5, OGA, SLC2A3, SCARB1, CPEB4, DPYD, ARHGAP12, AKT3, SEPTIN6, WDFY3, N4BP2L2, IRS2, IER3, ATRN, GLI2, TACC2, LATS2, ETFA, LGSN, RHEB,
FAM193A, RPS11, UBR3, ARHGAP17, DSTN, MDFIC, EZR, TMBIM6, TOM1L2, MTDH, CA12, UGCG, RBPMS, NEDD9, PPP2CB, GNAI1, NECTIN2, ARHGAP5, MFF, HECTD1, MAP3K14, GABRB3, RAB6A, FNDC3B, ALDH1A1,
HERC4, FGG, FN1, LARP1B, TXNDC15, RTN4RL2, YME1L1, MAST4, PIP4K2B, DNAJC22, PTGS2, TNS4, RPLP0, BMPR1B, SUCO, RIN2, NSRP1, ANXA5, ETNK1, G3BP1, FILIP1, PLAUR, DMXL1, PTPN4, TENT2

Down-regulated or lower (499):
ABCC1, ABCC2, ABLIM1, ABTB2, ABTB3, ACACA, ACLY, ACOD1, ACTN1, ACTN4, ADGRA3, AFG2A, AGAP1, AHNAK2, AKR1B10, AKR1C1, AKR1C3, ALDH3A1, ANKFY1, ANKIB1, ANKRD11, ANKRD52, ANLN, ANXA4, AOPEP,
AP1S3, AP2A2, AQR, ARHGAP21, ARHGAP26, ARHGAP35, ARL4C, ARTN, ASAP1, ASPH, ASPM, ATAD2, ATAD5, ATG7, ATP1B1, ATP2B1, AURKA, B4GALT5, BABAM2, BAZ1B, BICD1, BLMH, BRAF, BRCA1, BRI3BP,
BSG, BUD23, C2CD2, CALM1, CAMK2D, CAMKMT, CCND1, CCNI, CCT4, CCT6A, CD151, CD44, CDC73, CDK5RAP2, CDK6, CDK8, CDYL, CENPE, CENPF, CEP128, CEP152, CEP89, CHD4, CLASP1, CLASP2,
CLDN2, CLN6, CLPTM1, CLTC, CLU, CMIP, CMSS1, CNOT4, CNTN1, CNTNAP3, COA1, COL4A5, COX4I1, CPEB2, CPLX2, CRADD, CREBBP, CUX1, CYB5B, CYP4F11, CYRIB, DDX3X, DDX56, DHRS3, DHX36,
DHX57, DIAPH1, DIAPH3, DOCK1, DPP8, DRAM1, DST, DYNC1H1, ECI1, ECT2, EEA1, EGFR, EIF3A, EIF3I, EIF4G2, EIF5AL1, EIF5B, ELF2, ELF3, EMP3, ENO1, EPB41, EPB41L1, EPB41L2, EPHA6,
EPRS1, ESRRA, EXOC6, FADS2, FAF2, FAM107B, FAM117B, FAM120A, FAM222B, FANCA, FANCC, FANCI, FANCM, FARS2, FBL, FBXL17, FBXO11, FKBP5, FLNA, FLNB, FMN1, FMNL2, FOXK1, FRK, FRMD5,
FTL, GAPDH, GCLM, GIGYF2, GJD3, GMCL1, GNAQ, GPAT3, GPBP1, GPC6, GPD2, GPR39, GPX2, GRAMD1A, GRAMD1B, GSR, GTF2F2, GTPBP4, HACD2, HACD3, HADHA, HDLBP, HIF1A, HIP1, HIPK2,
HJURP, HM13, HMOX1, HP1BP3, HPCAL1, HSP90AA1, HSP90AB1, IBTK, IGSF11, IGSF3, ILF3, IMMP2L, IMMT, IQGAP1, JMJD1C, KANK1, KANK2, KATNBL1, KDELR1, KDELR2, KIF13A, KIF13B, KIF14, KIF18B, KIF21A,
KIF4A, KIRREL3, KNTC1, KPNA2, KPNB1, KRT18, KRT7, KRT8, KRT81, LAPTM4A, LARGE1, LARP1, LASP1, LDHB, LHFPL2, LMNA, LONP2, LPCAT3, LPP, LRIF1, LRP10, LRP8, MAML2, MAP2K4, MAP3K20,
MAP4K3, MAP7, MARK3, MBTPS1, MCM3AP, MCM4, MDH2, MDN1, MED13, MED13L, MEGF9, MGST1, MISP, MKI67, MLLT10, MPG, MPP3, MPZL1, MRTO4, MSH6, MTA3, MTREX, MTUS1, MUSK, MYBBP1A,
MYCBP2, MYO10, MYO19, MYO1E, NAA25, NCAPD2, NCKAP1, NCOA1, NDC1, NDE1, NEDD4L, NEIL3, NFATC2IP, NFIA, NFIB, NHERF1, NHP2, NHSL1, NME1, NOP56, NOP58, NPAS2, NPAT, NQO1, NR3C1,
NRCAM, NRIP1, NSD2, NUCB1, NUCKS1, NUP153, NUP155, NUP205, NUSAP1, NVL, OSBPL10, PA2G4, PACSIN2, PAK4, PALLD, PAPOLA, PARD3, PARVA, PBX3, PCDHB16, PCNT, PDE10A, PDE3A, PDE7B, PDIA6,
PDS5B, PFN1, PHACTR4, PHGDH, PIR, PKM, PLCE1, PLCH1, PLEC, PLEKHA6, PLP2, PM20D1, PNPT1, POLA2, POLR1A, POTEF, PPP1CA, PPP1R9A, PPP2R2D, PPP3CA, PRKAG1, PRKCA, PRKDC, PROC, PRPF40A,
PRR11, PSD3, PSMA4, PSMB7, PSME3IP1, PTGES2, PTMA, PTMS, PTP4A1, PTPN11, PTPN12, PTPRJ, PUS7, RAB10, RAB31, RABEP1, RALY, RARB, RASA2, RASAL2, RASSF3, RBBP7, RBFOX2, RBFOX3, RBL1,
RBM47, RBMX, RDH11, RGS3, RHPN2, RNASE12, RNASE3, RNF213, RNF216, RNF43, RNGTT, ROBO1, ROCK1, ROCK2, RPH3AL, RPL23, RPL39, RPL7L1, RPLP1, RPRD2, RSL24D1, RTN3, S100A10, S100A4, SCAMP3,
SCD, SCFD2, SCMH1, SEPTIN9, SET, SETD2, SETD5, SETX, SEZ6L2, SFMBT2, SH3KBP1, SHLD1, SHQ1, SIK3, SIPA1L1, SIPA1L3, SLC12A2, SLC25A13, SLC31A1, SLC35B4, SLC35F3, SLC38A6, SLC39A14, SLIT3, SLTM,
SLX4IP, SMAD3, SMAD6, SMARCC1, SMC4, SMCHD1, SMG1, SMURF1, SMYD3, SNRNP70, SNRPB, SNTB2, SNX5, SPATS2, SPG7, SPTBN1, SRBD1, SREBF1, STAU1, STEAP2, STK32B, SUCLG2, SUPT16H, SYT1, TANC1,
TANGO6, TAOK1, TBC1D22A, TBCD, TBL1X, TCERG1, TCF7L2, TEAD1, TFDP2, THOC2, THSD4, TK1, TLK1, TM4SF4, TMCC1, TMPO, TMPRSS4, TMSB10, TMTC2, TNRC18, TNS3, TOMM40, TOP2A, TOR1AIP2, TP53,
TP63, TPD52, TPI1, TPR, TPX2, TRAPPC12, TRIM28, TRIM37, TUBA1B, TUBB, UBA2, UBALD1, UBAP1, UBAP2, UBE2E3, UBE2M, UBE2O, UBE2R2, UBE4B, UBL4A, UBR1, UGDH, URI1, USP22, USP37,
UTP20, VCP, VDAC1, VEZT, VGLL4, VPS13B, VPS13D, VPS72, WDHD1, WDR43, WDSUB1, XPO1, XRCC5, YEATS2, YWHAE, ZCCHC2, ZFAND3, ZFHX3, ZKSCAN1, ZMYND8, ZNF398, ZNF638, ZNF786, ZSWIM6
